Organism: Homo sapiens
Source: Enrichr library Sciplex Drug Perturbation Signatures 2025
Set type: genes differentially expressed after treatment with a drug or compound
Resource: https://jaspar.elixir.no/

Up-regulated or higher (500):
ABHD2, ACAD10, ACBD3, ACTR10, ADGRV1, ADIPOR2, AEBP2, AGPAT3, AKAP9, AMBRA1, AMMECR1, AMZ1, ANKRD28, ANP32B, ANXA2, APBB2, APOD, AREG, ARF1, ARF3, ARFGEF1, ARHGDIA, ARID2, ARID5B, ARL15,
ARSD, ASH2L, ATP13A1, ATP9A, ATRNL1, ATXN7L1, BABAM2, BAZ1B, BCKDHB, BCL11B, BCL2, BIRC6, BLM, BLTP1, BMP7, BMPR2, BOD1L1, BPTF, BRAF, BRD2, BRI3BP, BROX, BRWD1, BTBD9, BTG1,
CADM1, CALCR, CALM2, CAMKK2, CAMKMT, CAND1, CBFA2T3, CBX5, CCDC47, CCDC6, CCDC88C, CCND1, CD9, CDH18, CDV3, CEP350, CHML, CHMP4B, CLASP2, CMYA5, CNBP, CNNM2, COG5, COL4A5, COL5A1,
COX5A, COX6C, CPA6, CPT1A, CRADD, CSDE1, CSE1L, CSNK2A2, CSPP1, CTNND2, CTPS2, CUL3, CUTA, CYB561, DAAM1, DCTN1, DDAH1, DDI2, DDX24, DDX39B, DDX6, DHX36, DHX40, DIAPH1, DIAPH3,
DICER1, DIDO1, DIP2B, DMWD, DMXL2, DNAAF5, DNAJC1, DNM1, DNM1L, DNM2, DPY19L4, DSCAM, DSPP, DUSP16, DYNC1H1, DYNLL2, EEF1A2, EEF2, EEIG1, EEIG2, EFNA5, EGFR, EIF2AK2, EIF3A, EIF3B,
EIF3E, EIF4B, EIF4G1, ELK4, ELP2, ELP4, ENOX2, ENSA, EPB41L5, EPCAM, EPHA4, EPN1, ERP29, EVL, EXOC4, EYA2, FAM193A, FAM217B, FANCL, FBH1, FBRSL1, FBXL17, FBXW8, FCHSD2, FERMT2,
FGF12, FOXO3, GAB2, GATA3, GATAD1, GCC2, GIPC1, GMPS, GNAI2, GNAS, GNPTAB, GNS, GPATCH2, GPD2, GREB1, GSR, GSTCD, H3-3B, HACD2, HDGF, HDGFL3, HEATR6, HECTD4, HIP1, HIPK2,
HNRNPA0, HNRNPD, HNRNPU, HOOK2, HOOK3, HS6ST3, HSP90AA1, IDE, IDH2, IER2, IER3, IFI27, IFI6, IGF1R, IMMP2L, INPP4B, INTS2, IREB2, ITFG1, ITPK1, JAK1, JMJD1C, KANTR, KARS1, KAT6B,
KCNK1, KDELR1, KDM5B, KHDRBS1, KLHDC10, KLHL36, KMT2A, KMT2E, KMT5B, KPNA1, KPNB1, KRIT1, KRTAP11-1, KTN1, KYNU, LARP1, LATS1, LDLRAD4, LGALS3, LOC112694756, LRBA, LRIF1, LRP1B, LUC7L3, MALRD1,
MAML2, MAP7D3, MAPK1IP1L, MAPKAP1, MAPKAPK2, MAST4, MAU2, MCC, MCCC2, MCM4, MECOM, MED13, MGA, MIPOL1, MLEC, MLXIP, MMAB, MPHOSPH8, MREG, MRPS16, MRPS18B, MRTFA, MSI2, MSRA, MTA1,
MUC16, MUSK, MYO9A, N4BP2, NAA15, NCAM2, NCOR2, NFX1, NIBAN2, NOB1, NPAS3, NPM1, NPNT, NR1D2, NR3C1, NRAS, NRDE2, NRP1, NSD3, NSMCE1, NT5C2, NUBP2, NUBPL, NUDCD1, NUP210,
NVL, OAS3, OGA, OPHN1, OSGIN2, PA2G4, PABPC1, PACS1, PAFAH1B2, PCF11, PCYOX1, PDE8A, PDIA4, PDXDC1, PHF21A, PI4KB, PLCB1, PLEKHB2, PLXDC2, PLXNA4, PMEPA1, POLA1, POLR1B, POLR2A, PON2,
POTEF, PPIP5K2, PPM1G, PPP1R12A, PPP1R15B, PPP1R16A, PPP1R9A, PPP2R3A, PPP6R3, PRAG1, PRKCA, PRMT2, PRMT5, PROC, PRPF38B, PRPF40A, PRR14L, PRRC2C, PSMA7, PSMB5, PSMD6, PSPC1, PTBP1, PTMA, PTPN2,
PTPRE, PTPRK, PTPRS, PUM3, RAB1A, RAB6A, RABGAP1L, RAD23B, RAD51B, RALGAPA1, RALGAPA2, RANBP17, RANBP2, RARA, RASSF3, RASSF8, RBBP6, RBL2, RBM10, RBM15, RBM25, RBM33, RBM39, RERE, REV1,
RGS6, RNF216, RNF43, RNFT1, ROCK1, RPL18, RPL21, RPL3, RPL36, RPL37A, RPL7L1, RPLP0, RPN1, RPS10, RPS27A, RPS3, RPS6KA3, RPS8, RPS9, RSL1D1, RSL24D1, RTN3, RXRA, S100A11, SAMTOR,
SAP30BP, SBF2, SCAPER, SCFD1, SCLT1, SDAD1, SDC4, SDK1, SEC22A, SEM1, SEMA3C, SERF2, SET, SF3B1, SFXN2, SGCG, SGMS1, SGSM2, SH3BGRL, SH3GLB2, SHANK2, SHTN1, SKIL, SLC19A1, SLC25A24,
SLC25A26, SLC39A6, SLC44A2, SLC6A4, SLC7A1, SLC7A2, SLC9A7, SLCO3A1, SMYD3, SNTB2, SOS2, SPG11, SPIDR, SPNS1, SPPL2A, SQSTM1, SRGAP1, SRGAP2, SRGAP2B, SRRT, STAG2, STC2, SUCO, SUMF1, SUMO2,
SWAP70, SYCP2, SYNE2, SYT12, SYTL2, TANC2, TANK, TASOR2, TASP1, TBC1D22A, TBC1D9, TCAIM, TCF12, TET1, TET2, TFF1, TFF3, TGOLN2, THBS1, THOC2, THRB, TLN2, TM9SF3, TMEM131, TMEM150C,
TMEM245, TNKS2, TOGARAM1, TOP6BL, TRAPPC9, TRIM28, TRIM66, TRIO, TTC3, TTLL10, TUBB, TUBGCP3, TXN2, TXNIP, TXNRD1, UBB, UBE2H, UBE2I, UBL4A, UBN2, UBR4, UBTF, UPF2, USP15, USP24,
USP4, USP40, VAV2, VPS13B, VRK2, WDHD1, WDR20, WDR37, WWC2, WWOX, XYLT1, YTHDC2, YWHAB, YY1, ZC3H13, ZFAND3, ZFAND6, ZFP36L1, ZKSCAN1, ZNF146, ZNF148, ZNF217, ZNF280D, ZNF654, ZNF710

Down-regulated or lower (498):
PPP4R3B, NHSL1, CELSR2, PRRC2B, LDLR, ADCY9, ASPM, MED27, MRPL13, NAT8, DLC1, RPS6KB1, RAN, CLU, PARD6B, BCAS4, CD81, TWSG1, GATAD2B, NCOA2, JUP, ASTN2, ACBD6, SULF2, GRID1,
AP2A1, VAPB, AP2M1, PPP2R5E, PIK3R1, CAMK2G, PARD3, ABHD11, DLG5, NR6A1, PDSS2, NF1, RASA2, ERBB4, BRD4, MARCHF5, DTNB, GLYR1, GPR137C, CST3, GPRC5A, ACIN1, ACTR3, RAD54B, RAD9A,
GPR137B, SEPTIN6, SBNO1, IRS1, SLC25A5, STK10, RANBP10, AGR2, PTPN11, H2AZ1, KANSL1L, EEF1D, ABHD12, GPAA1, NECTIN2, GDE1, TUBB4B, MEIS1, SYTL4, KPNA2, GNB1, FBXO33, PRR12, ATG5, TMED10,
GFRA1, PGCKA1, TPX2, MGMT, BAZ1A, WBP4, RC3H2, VPS72, GOLGA2, MED12L, TRPS1, DIS3L2, TUBA1B, PLEC, RUBCN, UBE2D2, NUP98, NPTXR, SNX29, SLC25A2, PPA2, LYPD6, HIF1A, PANK2, ENO1,
TRA2A, STK40, GAN, IGFBP4, HDLBP, RPL36A, GRSF1, FOXA1, EIF4G2, NHERF1, CAPZB, GNA12, HCFC1, NIPSNAP1, STARD13, PKP4, OSBPL1A, SVIL, PPDPF, MBTPS1, PRR11, RASAL2, C2CD5, AARS1, MACROD2,
FIRRM, DLGAP3, REEP5, RFWD3, KNL1, KDM7A, MLPH, CCDC12, THSD4, UBE2R2, PHF14, VPS53, TFRC, KIF1B, ATP2A2, RNF121, ASCC3, RNF181, CAMSAP2, GPATCH8, APP, MAML3, LNPEP, IGFBP5, ATP8B1,
TUBD1, DCAKD, APLP2, TMCC1, UBAP2, VTI1A, LAMP1, PPP3CA, ARMC9, LPCAT1, SEC11A, DOCK9, DCDC2, RAB28, TBL1XR1, EHMT1, PPP2R2A, CCT7, TBCK, TM7SF2, GRHL2, MYO16, ERBB3, IGF2R, KRT18,
WDR47, PITPNC1, BCAP31, ATP1B1, MICU1, LMBR1, RC3H1, PLEKHA6, GALNTL6, BSG, CC2D1A, ATOSA, AUTS2, VKORC1L1, INO80, COPE, PPM1D, STK24, GDNF, PUM1, USP32, MZT2B, ZNF644, TUG1, AGPAT5,
ZNF638, NRIP1, PIK3CB, GNGT1, PSEN1, EZH2, NRG3, ZSWIM5, ZFR, RAD23A, CDK19, CALR, MBTD1, NAP1L4, RNGTT, AGO3, KIAA1958, ATP11A, ICMT, PITPNA, EGFL7, SHISA9, ORAI2, CLPTM1, BRIP1,
DDX17, FUS, JPT1, ADNP, EP400, DTNA, FRMD5, ARFGEF2, EPRS1, FASTKD4, SPAG9, DAG1, UBE2B, DGKE, KIF21A, CHFR, CDK5RAP2, PSD3, LIN54, NDUFAB1, MARCHF7, PACS2, ARHGEF28, DMXL1, UBR5,
TOB2, SND1, RAD51C, TET3, PIAS1, SPOPL, ZCCHC7, ATXN2L, NDUFAF6, RPS19, FBXW4, CHD4, YLPM1, AKAP10, CYBA, RHOC, ELOF1, DENND1B, THADA, ZNF33A, UBE2G1, NPLOC4, CRACD, ICA1, LRP11,
AP1S3, TLE1, SSU72, SYMPK, ADARB1, FAM234A, PPP1R21, ATXN1, ZSWIM6, KDELR2, MAVS, NACC1, ADAR, ATP5F1E, GEN1, EPS15, LRRFIP1, ST3GAL1, AOPEP, HSPB1, RUNX1, CREBBP, CANX, HDAC8, CUX1,
CNKSR3, PKM, PPP2R2D, GNPDA1, TMEM160, GDI2, HECTD1, SNX1, R3HDM1, ZFHX3, SAFB, CMIP, TPD52L1, ZDHHC7, CCNI, MAPK6, NBEA, VMP1, LRPPRC, DNAJB11, PATJ, GAPDH, NFATC2, GANAB, KRT8,
APPBP2, SORCS1, LARGE1, IQCB1, ISG20L2, FNBP4, XRCC6, PCLO, FAM222B, MACF1, DOCK1, DPM1, RSRC1, E2F3, TIAM1, RPAP2, LRCH1, TM9SF4, TBC1D16, FZR1, EXOC6B, TAOK3, ALCAM, CRTC3, ITM2B,
PIP4K2A, CDK17, MED13L, MRPL20, DHX29, REPS1, DHX15, TFDP2, RPL28, MTCL2, DNMBP, GCN1, ZER1, TBCA, PRKCE, SRPK2, HMOX2, GPHRA, SCYL1, ASXL1, LMNA, CD151, KATNBL1, PUS7, NAV1,
PPIB, USP34, STARD10, PDXK, TMEM178B, EVPL, CMTM4, DNASE1L1, GNAQ, ATP2A3, SIPA1L1, RPL32, PTGES3, CD59, RBM6, RPL37, ACTN4, SCAI, ABI1, FRYL, RPL7A, LGR4, GAS2L3, SRMS, PTPRG,
ABCC5, GPHN, HMGCS1, ATP13A2, NDUFS4, MSL2, FZD6, RAPGEFL1, PLEKHA7, PGRMC2, MYH9, AGO2, RPL13A, FMN1, PPP2R5C, ZNF652, DNASE2, PRLR, HNRNPA1, IRF3, CDCA2, ARID4B, CLDN3, UGDH, SLC25A25,
PTPRJ, SLC27A4, LIN52, CCNB1, TPM4, BCAS3, EIF4G3, CREB1, NECAB1, FNDC3B, MBD4, NCOA3, DYRK1A, TOM1L2, CORO1B, SHMT1, TMEM59, MBD5, LYPD6B, COPA, ZNF609, POLA2, ARTN, RANBP9, SLC38A1,
STAT3, PPP1R7, SUGP2, ANKRD17, ITSN1, QTGAL, PER2, TNK2, SERINC5, PPP1R13B, MPP7, SAPCD2, SPATA2L, JARID2, CDR2, ADCY1, ABCA5, HMCES, ARHGEF11, XPO5, GAPVD1, BCAR3, TULP4, NUMB, SNRPD2,
ECHS1, SEPTIN9, SFI1, PBX3, ZBTB4, TTC28, DST, EMP2, CFAP44, HIBADH, P4HA1, RPS2, PTRH2, AGAP1, RINT1, HMCN1, ASH1L, CDC42SE2, DSTN, WIPI1, HERC4, UBE2K, SLC35E3

Set: MCF7 ENZASTAURIN 100NM 24H
